CRCGN014_HEPG2_3H:G13
Homo sapiens, Harmonizome dataset Carcinogenome Chemical Perturbation Carcinogenicity Signatures

c.i. acid orange 10 40.2 um perturbation at 3 h in HEPG2 (Carcinogenome)

Set type: small molecule perturbation
Association: gene-small molecule perturbation associations by differential expression of gene following small molecule perturbation
Measurement: gene expression by L1000 assay

Increased expression (23):
- TIAM1 (TIAM Rac1 associated GEF 1)
- STK10 (serine/threonine kinase 10)
- MNAT1 (MNAT1 component of CDK activating kinase)
- CEBPZ (CCAAT enhancer binding protein zeta)
- CYCS (cytochrome c, somatic)
- C2CD2 (C2 calcium dependent domain containing 2)
- NOTCH1 (notch receptor 1)
- CDK19 (cyclin dependent kinase 19)
- ZNF589 (zinc finger protein 589)
- LSR (lipolysis stimulated lipoprotein receptor)
- SLC27A3 (solute carrier family 27 member 3)
- FZD7 (frizzled class receptor 7)
- P4HTM (prolyl 4-hydroxylase, transmembrane)
- MAP7 (microtubule associated protein 7)
- MCUR1 (mitochondrial calcium uniporter regulator 1)
- MAPKAPK2 (MAPK activated protein kinase 2)
- CSK (C-terminal Src kinase)
- PRKCH (protein kinase C eta)
- RRS1 (regulator of ribosome synthesis 1)
- CARMIL1 (capping protein regulator and myosin 1 linker 1)
- KIF5C (kinesin family member 5C)
- ANO3 (anoctamin 3)
- KIF20A (kinesin family member 20A)

Decreased expression (16):
LDHD, SLC7A5, ZNF586, CPSF4, CNDP2, CCNB2, TLCD3A, ABL1, OXA1L, CASP7, DNTTIP2, DNAJA3, YTHDF1, UGDH, MAP4K4, TRIB3
